Organism: Homo sapiens
Source: Enrichr library LINCS L1000 Chem Pert
Set type: genes differentially expressed after treatment with a drug or compound
Resource: https://clue.io/

Up-regulated or higher (58):
ACTL7B, ACTL8, ADAMTS2, ADGRB3, AKAP13, AKR1C1, ANXA11, ARMH3, ASMT, ASS1, ATG12, ATXN7L1, AURKA, AZI2, B4GALT3, BABAM2, BAIAP3, BEND5, BTK, C9, CACYBP, CASKIN2, CCDC144A, CCL5, CD6,
CD84, CDK1, CDK10, CEACAM1, CENPN, CEP97, CHD3, CRB1, CROCC, CSNK1G1, CXCR1, CXCR4, CYP1A1, DBP, EHMT1, EPB41L2, FAM163A, GREM2, GYG2, HEMK1, IKBKB, KDELR2, KYAT3, LINC00588, LPGAT1,
NUBP2, PLS1, PSMB10, RC3H2, SMARCA4, TP53, UBE3C, UTP25

Down-regulated or lower (71):
- ACLY (ATP citrate lyase)
- ADARB1 (adenosine deaminase RNA specific B1)
- ADCK2 (aarF domain containing kinase 2)
- ADRA2A (adrenoceptor alpha 2A)
- ALDH3A2 (aldehyde dehydrogenase 3 family member A2)
- ATF1 (activating transcription factor 1)
- B4GALT7 (beta-1,4-galactosyltransferase 7)
- CALU (calumenin)
- CASP1 (caspase 1)
- CAT (catalase)
- CCKAR (cholecystokinin A receptor)
- CLEC1B (C-type lectin domain family 1 member B)
- CRBN (cereblon)
- CREG1 (cellular repressor of E1A stimulated genes 1)
- CRTAP (cartilage associated protein)
- CUL9 (cullin 9)
- CYCS (cytochrome c, somatic)
- DAPK1 (death associated protein kinase 1)
- DPT (dermatopontin)
- DTNA (dystrobrevin alpha)
- DTNB (dystrobrevin beta)
- EID1 (EP300 interacting inhibitor of differentiation 1)
- ENSA (endosulfine alpha)
- FRMPD4 (FERM and PDZ domain containing 4)
- FZD1 (frizzled class receptor 1)
- GM2A (ganglioside GM2 activator)
- HAVCR1 (hepatitis A virus cellular receptor 1)
- HSPG2 (heparan sulfate proteoglycan 2)
- HTR3A (5-hydroxytryptamine receptor 3A)
- IFNA14 (interferon alpha 14)
- IFNAR1 (interferon alpha and beta receptor subunit 1)
- IFT81 (intraflagellar transport 81)
- IGF2R (insulin like growth factor 2 receptor)
- IGFALS (insulin like growth factor binding protein acid labile subunit)
- IL12A (interleukin 12A)
- IL17RC (interleukin 17 receptor C)
- IMPDH1 (inosine monophosphate dehydrogenase 1)
- IQCH (IQ motif containing H)
- KIF15 (kinesin family member 15)
- KLK13 (kallikrein related peptidase 13)
- LAMP2 (lysosome associated membrane protein 2)
- LPCAT4 (lysophosphatidylcholine acyltransferase 4)
- LSM14A (LSM14A mRNA processing body assembly factor)
- MAB21L1 (mab-21 like 1)
- MYO10 (myosin X)
- NOX1 (NADPH oxidase 1)
- NOX4 (NADPH oxidase 4)
- NPAS2 (neuronal PAS domain protein 2)
- NPFFR1 (neuropeptide FF receptor 1)
- NPM1 (nucleophosmin 1)
- NPM3 (nucleophosmin/nucleoplasmin 3)
- NR3C1 (nuclear receptor subfamily 3 group C member 1)
- NRCAM (neuronal cell adhesion molecule)
- NRP1 (neuropilin 1)
- NTRK2 (neurotrophic receptor tyrosine kinase 2)
- NUP88 (nucleoporin 88)
- PHC1 (polyhomeotic homolog 1)
- PLEKHH3 (pleckstrin homology, MyTH4 and FERM domain containing H3)
- PPP1CA (protein phosphatase 1 catalytic subunit alpha)
- PPP1R14B (protein phosphatase 1 regulatory inhibitor subunit 14B)
- RAB3GAP2 (RAB3 GTPase activating non-catalytic protein subunit 2)
- SYTL2 (synaptotagmin like 2)
- TAF1D (TATA-box binding protein associated factor, RNA polymerase I subunit D)
- TAX1BP1 (Tax1 binding protein 1)
- TBC1D1 (TBC1 domain family member 1)
- TGFBR2 (transforming growth factor beta receptor 2)
- TIMP3 (TIMP metallopeptidase inhibitor 3)
- TM4SF1 (transmembrane 4 L six family member 1)
- TRPM3 (transient receptor potential cation channel subfamily M member 3)
- ZBTB35 (zinc finger and BTB domain containing 35)
- ZFAND5 (zinc finger AN1-type containing 5)

Set: CPC013 VCAP 24H-h-5832-10.0
